# Hesperidin_MIA PaCa-2

Organism: Homo sapiens
Source: Harmonizome dataset Tahoe Therapeutics Tahoe 100M Perturbation Atlas
Set type: drug perturbation
Association: gene-drug perturbation associations by differential expression of gene following drug perturbation
Measurement: gene expression by RNA-seq

Hesperidin perturbation in MIA PaCa-2 cell line (Tahoe Therapeutics)

Increased expression (100):
HSPA5 DLG1 GPRC5A FTH1 HSP90AB1 ERO1A TMSB4X TMEM123 HSP90AA1 NPM1 NFAT5 YWHAE HSPD1 MATR3 EFNA5 POTEF PABPC1 ENO1 PPP2R2A NUP58 FXR1 WAC FNDC3B PCBP2 SLC38A2
CTNNA1 PHLDA1 QKI EPHA4 PLIN2 UAP1 SLC25A36 YBX1 ECT2 PLK2 GNPDA1 ADAM9 YWHAG CALR RAD23B MKLN1 TOP1 MAP4K5 ANXA2 ADAM10 MAP4 PGK1 OLA1 ANXA1 GARS1
GCNT2 RBPJ AHNAK MYOF CANX HELZ FBXO42 CFAP299 PIAS2 TFG FAR1 VPS26A SF3B1 CSDE1 SET PUM2 WDR45B NPR2 DNAJC5 BIRC6 HSP90B1 PSMD14 RLF TOP2A CCNL1
RASSF8 TNPO1 G3BP1 MBNL2 CRY1 DYRK1A IPO7 RAB1A ARHGAP12 TFRC PTPN11 RSRC2 MTF2 PRKDC WDR43 HBS1L MTHFD2 SMG1 EIF2S3 RNF145 RPLP0 KPNB1 TSC22D1 PDPK1 SERBP1

Decreased expression (100):
MT2A, TM4SF1, PSD3, TP63, ERRFI1, TMSB10, BCAR3, CAPRIN2, ASAP1, KMT2E, MT1X, RPS6, SLC4A7, USP34, MT1E, TXNRD1, SLC20A1, FMNL2, WWTR1, RPS19, IGF2BP3, FTL, HSPA8, TFPI, EMP1,
RPS2, ANGPTL4, PTMA, CSNK1A1, ADARB1, STAT1, ITGB1, SPRY4, RPL36, CMIP, TPT1, LOC112694756, ZMYND8, SLCO1B3, PDE10A, SDK1, RPL26, KPNA4, RPL35A, RPS3, ASAP2, NT5E, RPL38, SQSTM1, RUNX1,
ZEB1, IMMP2L, CDCP1, LOXL2, GCLM, RPL37A, HPCAL1, WNK1, ZBTB38, IFI6, DNTTIP1, KTN1, MKI67, EZR, RPL18, GBE1, SPTAN1, RPL19, PRKRIP1, ARHGAP5, CAPN2, PYGL, SP100, SPIDR, SERPINB9,
CD44, YBX3, PRDX1, RAD51B, RERE, FERMT1, SDCCAG8, GNGT1, SMYD3, ATP2B4, SRRM2, RPLP2, RPS10, VCL, RAPGEF6, MYH9, RPL12, PARP4, IFITM1, NEK10, TBC1D22A, PRELID2, S100A6, CLTC, SERPINB1
